# MGS897 Murine age6wk TA denervated Runx1 KO v WT GSE4411

Organism: Mus musculus
Source: Enrichr library SysMyo Muscle Gene Sets
Set type: genes differentially expressed in disease samples or models against controls
Resource: http://sys-myo.rhcloud.com/

Up-regulated or higher (170):
2310040G24Rik, 2900079G21Rik, A330023F24Rik, Abcc4, Abcd2, Ablim2, Acadm, Acox2, AI413582, AI464131, Aida, Akap11, Akt1, Ankrd27, Aqp4, Arfgap2, Por, Atoh8, Atp1a1, Atp1b1, Bace2, Bhlhb9, Blnk, Btg1, Ca2,
Casp12, Castor2, Cd59a, Cebpa, Cgnl1, Cldn4, Cntfr, Creg1, Crim1, Cst6, Ctf1, Ctnnbl1, Ctsl, Cxcl14, Cxxc5, Cyld, Dgat2, Dglucy, Dock9, Dop1b, Dtd1, Eef2k, Efhd2, Egflam, Elf3,
Ephx1, F2r, Fbxo31, Gdpd2, Gdpd5, Glud1, Gm15635, Gpnmb, Gpr146, Gpt2, Hdac4, Hsd11b1, Idh1, Ifi30, Il10rb, Il12a, Il6ra, Ing2, Iqgap2, Jarid2, Junb, Klf10, Klhdc8a, Lama5, Lcmt1,
Lcn2, Lgmn, Lgr4, Lifr, Tbx1, Lpcat3, Lpl, Lratd2, Lrrc3b, Ly96, Map2k3, Mapk12, Ebf3, Mbd6, Mettl27, Mmd, Myo5a, Nceh1, Ndn, Nos1, Npc1, Ntf3, Oplah, Orm1, Orm2,
Osr2, P4hb, Parp4, Pcp4l1, Perp, Phka2, Pigp, Pkdcc, Pkp2, Plet1os, Plin3, Plin4, Plin5, Ppm1j, Ppp1r27, Prkag2, Prr32, Prrx2, Rab13, Rabggta, Ralgds, Rap1gds1, Rgs11, Rhobtb2, Ripply3,
Rnase1, Scn3b, Sel1l3, Selenop, Serpinb1a, Sfrp2, Shld1, Siva1, Slc12a7, Slc22a3, Slc25a34, Slc37a4, Slc43a1, Slc7a2, Slc8a3, Smcr8, Sord, Xdh, Sorl1, Sox4, Stat5a, Stk26, Syt12, Taf9b, Tango2, Tbc1d31,
Tgif1, Tgm2, Thpo, Timp2, Tmc6, Tmem120b, Tmem128, Tmem205, Tmem245, Tmem43, Tmem82, Tns2, Tpra1, Traf3ip3, Tspan17, Tspan4, Tst, Usp46, Zcchc24

Study: GSE4411
